Gene set: CRCGN010_HEPG2_24H:I24
Species: Homo sapiens
Database: Harmonizome dataset Carcinogenome Chemical Perturbation Carcinogenicity Signatures
Description: ciprofibrate 0.67 um perturbation at 24 h in HEPG2 (Carcinogenome)
Set type: small molecule perturbation
Association: gene-small molecule perturbation associations by differential expression of gene following small molecule perturbation
Measurement: gene expression by L1000 assay

Increased expression (23):
LCN2 NUDT9 HERC6 STK10 PLSCR1 CXCL2 CEMIP2 CRTAP STXBP2 SMARCD2 HLA-DMA SCRN1 MCUR1 KDM5D TRAK2 COPS7B CHODL CHN1 RPA3 RPS6KA1 CCL20 ENY2 DCAF6

Decreased expression (39):
- ST6GALNAC2 (ST6 N-acetylgalactosaminide alpha-2,6-sialyltransferase 2)
- CDKN1B (cyclin dependent kinase inhibitor 1B)
- FASTKD5 (FASTK mitochondrial RNA regulator 5)
- CLPX (caseinolytic mitochondrial matrix peptidase chaperone subunit X)
- MRPS2 (mitochondrial ribosomal protein S2)
- PLK1 (polo like kinase 1)
- CCNB1 (cyclin B1)
- ISOC1 (isochorismatase domain containing 1)
- DUSP6 (dual specificity phosphatase 6)
- LAP3 (leucine aminopeptidase 3)
- IARS2 (isoleucyl-tRNA synthetase 2, mitochondrial)
- HSD17B11 (hydroxysteroid 17-beta dehydrogenase 11)
- LDHD (lactate dehydrogenase D)
- DNAJA3 (DnaJ heat shock protein family (Hsp40) member A3)
- NGRN (neugrin, neurite outgrowth associated)
- WDR7 (WD repeat domain 7)
- RAI14 (retinoic acid induced 14)
- TLR4 (toll like receptor 4)
- ZNF586 (zinc finger protein 586)
- MAP2K5 (mitogen-activated protein kinase kinase 5)
- GOLT1B (golgi transport 1B)
- HMG20B (high mobility group 20B)
- NR2F6 (nuclear receptor subfamily 2 group F member 6)
- ADI1 (acireductone dioxygenase 1)
- PDHX (pyruvate dehydrogenase complex component X)
- SCN8A (sodium voltage-gated channel alpha subunit 8)
- PRPF4 (pre-mRNA splicing tri-snRNP complex factor PRPF4)
- GPR39 (G protein-coupled receptor 39)
- PRICKLE3 (prickle planar cell polarity protein 3)
- ITGB1BP1 (integrin subunit beta 1 binding protein 1)
- FIS1 (fission, mitochondrial 1)
- OXA1L (OXA1L mitochondrial inner membrane insertase)
- ZBTB5 (zinc finger and BTB domain containing 5)
- TTC21B (tetratricopeptide repeat domain 21B)
- HPS6 (HPS6 biogenesis of lysosomal organelles complex 2 subunit 3)
- NRIP1 (nuclear receptor interacting protein 1)
- CYP4A11 (cytochrome P450 family 4 subfamily A member 11)
- APOL3 (apolipoprotein L3)
- CDC25B (cell division cycle 25B)
